# CPC005 VCAP 6H-cercosporin-10.0

Organism: Homo sapiens
Source: Enrichr library LINCS L1000 Chem Pert
Set type: genes differentially expressed after treatment with a drug or compound
Resource: https://clue.io/

Up-regulated or higher (27):
- ABHD2 (abhydrolase domain containing 2, acylglycerol lipase)
- ABL1 (ABL proto-oncogene 1, non-receptor tyrosine kinase)
- ACSBG1 (acyl-CoA synthetase bubblegum family member 1)
- ARID4A (AT-rich interaction domain 4A)
- ARID5B (AT-rich interaction domain 5B)
- ARL4C (ARF like GTPase 4C)
- ASAP3 (ArfGAP with SH3 domain, ankyrin repeat and PH domain 3)
- ASPH (aspartate beta-hydroxylase)
- AURKA (aurora kinase A)
- BET1 (Bet1 golgi vesicular membrane trafficking protein)
- CCKBR (cholecystokinin B receptor)
- CDC45 (cell division cycle 45)
- CLEC16A (C-type lectin domain containing 16A)
- CRISP1 (cysteine rich secretory protein 1)
- DPT (dermatopontin)
- DSG2 (desmoglein 2)
- FAM53B (family with sequence similarity 53 member B)
- GP5 (glycoprotein V platelet)
- HOMER2 (homer scaffold protein 2)
- KAT6A (lysine acetyltransferase 6A)
- LARP1 (La ribonucleoprotein 1, translational regulator)
- NFKBIA (NFKB inhibitor alpha)
- NOP14-AS1 (NOP14 antisense RNA 1)
- NOTCH1 (notch receptor 1)
- SYK (spleen associated tyrosine kinase)
- ZNF821 (zinc finger protein 821)
- ZNF862 (zinc finger protein 862)

Down-regulated or lower (32):
ADD3, APBA1, ASMT, BFSP1, COCH, COX7C, CREB1, CTNNAL1, CUL4B, EXTL3, FOXG1, GFUS, GM2A, GRM4, HUNK, IMPDH1, IMPG1, LPGAT1, LYRM1, MAPKAPK2, NQO2, PKLR, PLCB3, PTPN21, RECK,
RGS10, SMNDC1, SRCAP, TALDO1, TANC2, TGM1, WASHC3
